Clobetasol propionate_SHP-77
Homo sapiens, Harmonizome dataset Tahoe Therapeutics Tahoe 100M Perturbation Atlas

Clobetasol propionate perturbation in SHP-77 cell line (Tahoe Therapeutics)

Set type: drug perturbation
Association: gene-drug perturbation associations by differential expression of gene following drug perturbation
Measurement: gene expression by RNA-seq

Increased expression (100):
PDE10A, ARHGAP26, DNAH5, PDE4D, TRIO, SASH1, SLC7A2, TACC2, SPIDR, ZBTB16, CEMIP, NAMPT, STXBP5, PPARGC1A, FNDC3A, TOX, TPK1, PRKDC, RALGAPA2, MBOAT2, PEG10, NEBL, LIFR, TENM1, PDK4,
SPOCK1, THSD7A, TXNRD1, FGL1, OTULINL, FMN1, ARHGAP24, IRS2, MTUS1, MBNL1, ZNF804A, FOXO1, PSD3, RNF150, PLCB1, HNRNPA2B1, AGBL4, FAT1, NNMT, SLC2A13, SLC38A2, NFIA, CADM2, PCCA, STXBP5L,
HDAC4, RTN4, SSBP2, CTNNA2, MAP3K5, ADGRB3, METAP2, HUWE1, SPTBN1, GNL3L, NEDD4L, ARHGAP5, DPYD, DISC1, UGP2, CMSS1, KLF9, MGAT4C, AOPEP, ATF6, LDLRAD3, PCM1, MIPOL1, SIK2, SERPINA3,
RIPOR2, TSR1, DNER, LPP, NAA25, PM20D1, CHD1, VPS13B, TENT5A, SCFD2, PER1, MCF2L, ABLIM3, RNF144A, ATP8B1, SOD2, SINHCAF, WRN, MAN2A1, SFPQ, COA1, XRN2, OSBPL9, KCNMB4, NLRP5

Decreased expression (100):
SGIP1, GPC6, NRG1, NDRG1, NALF1, ADARB2, GBE1, GRIK1, RORA, SNTG1, STC1, SMYD3, ESRRG, IGFBP5, DTNA, TSHZ2, HSP90B1, MCL1, NKAIN2, MYCBP2, IGFBP2, CNKSR3, ENO1, ACTG1, GPC5,
ZBTB20, GMDS, PTMA, CACNA1A, CAMK1D, EFNA5, INHBA, EYA2, SCG2, KIF26B, COL22A1, MCTP1, CALCA, GAPDH, RIT2, GRB10, ST18, FTL, PLOD2, SMOC1, VGF, CPE, RPS21, RNF213, EGLN3,
PTCHD4, HSP90AA1, PITPNM2, EGR1, LSAMP, P4HB, RPS6, KCNMB3, KCNB2, NELL1, ASIC2, BACE2, EPHA6, SLCO3A1, BCL2, CHGB, KLHL29, RPL37A, KCND2, RPS3, STAT1, S100A9, ARFGEF3, NAV1, GNAS,
MT2A, PDE8A, DGKB, CACNA2D1, CADM1, LRFN2, ZFHX3, FAM13A, RPL8, ZSWIM5, PGK1, KTN1, CHD7, DENND4A, CACNA1D, RPL26, ZSWIM6, PITPNC1, TMSB10, IQSEC1, RPS8, DENND1A, SVIL, PARP14, SERGEF
